Set: CPC006 HCT116 6H-BRD-K37865504-10.0
Species: Homo sapiens
Database: Enrichr library LINCS L1000 Chem Pert
Set type: genes differentially expressed after treatment with a drug or compound
Resource: https://clue.io/

Up-regulated or higher (90):
- HOMER2 (homer scaffold protein 2)
- CDC14B (cell division cycle 14B)
- JPT2 (Jupiter microtubule associated homolog 2)
- DNASE1L1 (deoxyribonuclease 1 like 1)
- CCL25 (C-C motif chemokine ligand 25)
- ERLIN1 (ER lipid raft associated 1)
- FOXC2 (forkhead box C2)
- ITGA8 (integrin subunit alpha 8)
- AP1M2 (adaptor related protein complex 1 subunit mu 2)
- NPFFR1 (neuropeptide FF receptor 1)
- ASB4 (ankyrin repeat and SOCS box containing 4)
- ENSA (endosulfine alpha)
- HSPG2 (heparan sulfate proteoglycan 2)
- CASP1 (caspase 1)
- SLC35F2 (solute carrier family 35 member F2)
- CAPN10 (calpain 10)
- HLTF (helicase like transcription factor)
- NRTN (neurturin)
- ASMTL (acetylserotonin O-methyltransferase like)
- CCL19 (C-C motif chemokine ligand 19)
- STIMATE (STIM activating enhancer)
- TSPAN3 (tetraspanin 3)
- DPF2 (double PHD fingers 2)
- HLF (HLF transcription factor, PAR bZIP family member)
- APMAP (adipocyte plasma membrane associated protein)
- NAXD (NAD(P)HX dehydratase)
- TCERG1 (transcription elongation regulator 1)
- TRIB3 (tribbles pseudokinase 3)
- EP400 (E1A binding protein p400)
- HEBP1 (heme binding protein 1)
- ALMS1 (ALMS1 centrosome and basal body associated protein)
- CENPS (centromere protein S)
- TRIM13 (tripartite motif containing 13)
- PTK2B (protein tyrosine kinase 2 beta)
- CA12 (carbonic anhydrase 12)
- CEP68 (centrosomal protein 68)
- ARHGAP28 (Rho GTPase activating protein 28)
- CEP72 (centrosomal protein 72)
- PLEKHH3 (pleckstrin homology, MyTH4 and FERM domain containing H3)
- RFNG (RFNG O-fucosylpeptide 3-beta-N-acetylglucosaminyltransferase)
- ASXL2 (ASXL transcriptional regulator 2)
- CDC40 (cell division cycle 40)
- CLN8 (CLN8 transmembrane ER and ERGIC protein)
- NALF2 (NALCN channel auxiliary factor 2)
- ADH1B (alcohol dehydrogenase 1B (class I), beta polypeptide)
- NRSN2 (neurensin 2)
- APEH (acylaminoacyl-peptide hydrolase)
- CCL5 (C-C motif chemokine ligand 5)
- CLU (clusterin)
- HTR3A (5-hydroxytryptamine receptor 3A)
- NOTCH1 (notch receptor 1)
- CAPZA2 (capping actin protein of muscle Z-line subunit alpha 2)
- ABL1 (ABL proto-oncogene 1, non-receptor tyrosine kinase)
- DHX9 (DExH-box helicase 9)
- KIAA0509
- AHSA1 (activator of HSP90 ATPase activity 1)
- ADRB3 (adrenoceptor beta 3)
- GJB3 (gap junction protein beta 3)
- PPP1R12B (protein phosphatase 1 regulatory subunit 12B)
- ELAVL4 (ELAV like RNA binding protein 4)
- FMO2 (flavin containing dimethylaniline monoxygenase 2)
- ATXN3 (ataxin 3)
- ARL2BP (ARF like GTPase 2 binding protein)
- LDB3 (LIM domain binding 3)
- BATF (basic leucine zipper ATF-like transcription factor)
- DSG2 (desmoglein 2)
- KLK13 (kallikrein related peptidase 13)
- HNRNPH2 (heterogeneous nuclear ribonucleoprotein H2)
- TMEM258 (transmembrane protein 258)
- ITPR1 (inositol 1,4,5-trisphosphate receptor type 1)
- CLN5 (CLN5 lysosomal BMP synthase)
- TRIB1 (tribbles pseudokinase 1)
- DNAI2 (dynein axonemal intermediate chain 2)
- ATG4B (autophagy related 4B cysteine peptidase)
- CDHR1 (cadherin related family member 1)
- CFAP45 (cilia and flagella associated protein 45)
- ARHGEF3 (Rho guanine nucleotide exchange factor 3)
- ATP2B4 (ATPase plasma membrane Ca2+ transporting 4)
- IL6ST (interleukin 6 cytokine family signal transducer)
- APOE (apolipoprotein E)
- DMP1 (dentin matrix acidic phosphoprotein 1)
- DENR (density regulated re-initiation and release factor)
- EHMT1 (euchromatic histone lysine methyltransferase 1)
- CIB2 (calcium and integrin binding family member 2)
- CBFA2T2 (CBFA2/RUNX1 partner transcriptional co-repressor 2)
- AURKA (aurora kinase A)
- MIA2 (MIA SH3 domain ER export factor 2)
- ADCY9 (adenylate cyclase 9)
- ASCC1 (activating signal cointegrator 1 complex subunit 1)
- AK2 (adenylate kinase 2)

Down-regulated or lower (50):
- FKBP4 (FKBP prolyl isomerase 4)
- CCNC (cyclin C)
- NOX4 (NADPH oxidase 4)
- ZNF862 (zinc finger protein 862)
- ATXN7L1 (ataxin 7 like 1)
- CAMK2B (calcium/calmodulin dependent protein kinase II beta)
- MARS1 (methionyl-tRNA synthetase 1)
- CHML (CHM like Rab escort protein)
- IGFBP2 (insulin like growth factor binding protein 2)
- DNAJB1 (DnaJ heat shock protein family (Hsp40) member B1)
- NRG1 (neuregulin 1)
- ITFG2 (integrin alpha FG-GAP repeat containing 2)
- RPL31 (ribosomal protein L31)
- H2BC8 (H2B clustered histone 8)
- AASS (aminoadipate-semialdehyde synthase)
- GNAT1 (G protein subunit alpha transducin 1)
- GTF2E2 (general transcription factor IIE subunit 2)
- ABI2 (abl interactor 2)
- LSR (lipolysis stimulated lipoprotein receptor)
- GFPT1 (glutamine--fructose-6-phosphate transaminase 1)
- TGM1 (transglutaminase 1)
- PLXDC1 (plexin domain containing 1)
- COPS8 (COP9 signalosome subunit 8)
- FZD9 (frizzled class receptor 9)
- INTS9 (integrator complex subunit 9)
- TNIP1 (TNFAIP3 interacting protein 1)
- CHD5 (chromodomain helicase DNA binding protein 5)
- DHRS12 (dehydrogenase/reductase 12)
- LEPR (leptin receptor)
- BRD3OS (BRD3 opposite strand)
- IMPDH1 (inosine monophosphate dehydrogenase 1)
- C2orf68 (chromosome 2 open reading frame 68)
- CLCN4 (Cl-/H+ antiporter 4)
- ANO10 (anoctamin 10)
- AMDHD2 (amidohydrolase domain containing 2)
- TGM2 (transglutaminase 2)
- PPID (peptidylprolyl isomerase D)
- ANKRD46 (ankyrin repeat domain 46)
- MSX1 (msh homeobox 1)
- BEND5 (BEN domain containing 5)
- IGFBP1 (insulin like growth factor binding protein 1)
- ATP2A3 (ATPase sarcoplasmic/endoplasmic reticulum Ca2+ transporting 3)
- SLC38A7 (solute carrier family 38 member 7)
- CDH3 (cadherin 3)
- COPS7B (COP9 signalosome subunit 7B)
- DUSP7 (dual specificity phosphatase 7)
- KCNA3 (potassium voltage-gated channel subfamily A member 3)
- DELEC1 (deleted in esophageal cancer 1)
- KCNK5 (potassium two pore domain channel subfamily K member 5)
- OXSR1 (oxidative stress responsive kinase 1)
